Gene set: Mebendazole_KATO III
Species: Homo sapiens
Database: Harmonizome dataset Tahoe Therapeutics Tahoe 100M Perturbation Atlas
Description: Mebendazole perturbation in KATO III cell line (Tahoe Therapeutics)
Set type: drug perturbation
Association: gene-drug perturbation associations by differential expression of gene following drug perturbation
Measurement: gene expression by RNA-seq

Increased expression (100):
FTH1, CALR, TMSB4X, PDIA4, PLEC, BCL2L1, MKI67, HLA-C, PTMA, NFE2L1, SPTBN1, HYOU1, RPN1, AHNAK, KRT8, SMC4, RPL7A, SEPTIN9, ANLN, HSPA8, CEACAM6, H1-0, POLR2A, HMGB2, ACTG1,
RAD21, MYH9, SUPT5H, MPRIP, EIF4H, HSP90B1, CTNND1, SHB, MANF, EIF4B, DDX17, TMED9, HLA-B, CENPE, ZC3H13, TPX2, SMAD3, TNRC18, IGSF9B, ACTN4, COPG1, FLNA, SENP5, TOP2A, SF3A1,
EEF2, MACF1, B2M, EIF3A, NIBAN2, NECTIN2, HNRNPA2B1, ARGLU1, CENPF, ZC3H12B, RPS21, ITGA2, STAT1, LAMB3, DIAPH3, KIF4A, RPL4, LUC7L3, PRSS3, EIF3D, EEF1A1, KRT18, SRRM2, SDC4, TUBB4B,
PRPF6, EHBP1L1, AHNAK2, RPS9, SLC7A11, STMN1, DDX42, CEP70, PTPRH, RBBP6, EPHA2, OS9, SPAG9, DUSP4, EIF4A1, CCDC47, ASPH, HNRNPUL1, CDK5RAP3, SPTAN1, EPCAM, SPAG5, CCNL1, ST14, ASPM

Decreased expression (100):
EMP1, NDRG1, MAML2, GMDS, CTNNB1, NPSR1, MBNL2, RPS6, FTL, ZCCHC7, ANXA1, EEPD1, GAPDH, FGFR2, PABPC1, SYNE2, EZR, IARS1, ENO1, ERO1A, FNDC3B, WDR45B, PKM, PDIA3, SLC38A1,
AGR2, LMO7, ESYT2, DSTN, TBL1XR1, CDK6, AGR3, AGAP1, NEDD9, SAMD12, EHBP1, PCSK5, GOLGA4, P4HA1, VEGFA, TMEM123, LDHA, P4HB, AREG, RPS25, ZNF292, GRB10, PGK1, COBL, MBNL1,
ERRFI1, LCN2, SEC31A, HERPUD1, ATXN1, RBM39, LOC102724023, DIAPH2, LPP, TRPS1, PHLDA1, PTPRK, PPP2R2A, MAP1LC3B, TAF1D, HMGA1, PICALM, AKAP13, IL1RAP, HSPD1, RPS16, BAIAP2L1, CCNY, TPD52, IGF2BP2,
TAX1BP1, HSPA9, RAB7A, TNIK, RBPJ, HMGCS1, GPRC5A, NUPR1, ITGA6, RBCK1, AHR, CD55, BTBD9, LIMA1, AUTS2, VMP1, SBF2, MTUS1, KDM3A, POTEF, KMT2E, ZSWIM6, BIRC6, TCF12, MINDY2
